Gene list: CRCGN013_HEPG2_24H:O16
Species: Homo sapiens
Database: Harmonizome dataset Carcinogenome Chemical Perturbation Carcinogenicity Signatures
Description: dieldrin 5.07 um perturbation at 24 h in HEPG2 (Carcinogenome)
Set type: small molecule perturbation
Association: gene-small molecule perturbation associations by differential expression of gene following small molecule perturbation
Measurement: gene expression by L1000 assay

Increased expression (11):
- NOTCH1 (notch receptor 1)
- MLLT11 (MLLT11 transcription factor 7 cofactor)
- CHN1 (chimerin 1)
- SUV39H1 (SUV39H1 histone lysine methyltransferase)
- GFOD1 (Gfo/Idh/MocA-like oxidoreductase domain containing 1)
- NUDT9 (nudix hydrolase 9)
- PPARG (peroxisome proliferator activated receptor gamma)
- ST3GAL5 (ST3 beta-galactoside alpha-2,3-sialyltransferase 5)
- CEBPD (CCAAT enhancer binding protein delta)
- RFNG (RFNG O-fucosylpeptide 3-beta-N-acetylglucosaminyltransferase)
- WDTC1 (WD and tetratricopeptide repeats 1)

Decreased expression (25):
- CDC20 (cell division cycle 20)
- GNAS (GNAS complex locus)
- ZNF586 (zinc finger protein 586)
- RPN1 (ribophorin I)
- IARS2 (isoleucyl-tRNA synthetase 2, mitochondrial)
- MAP7 (microtubule associated protein 7)
- CD320 (CD320 molecule)
- CNDP2 (carnosine dipeptidase 2)
- KDM3A (lysine demethylase 3A)
- SLC7A5 (solute carrier family 7 member 5)
- CCNB2 (cyclin B2)
- EGF (epidermal growth factor)
- PKIG (cAMP-dependent protein kinase inhibitor gamma)
- LOC124907782 (dual specificity protein phosphatase 22)
- ANKRD36C (ankyrin repeat domain 36C)
- SLC35F2 (solute carrier family 35 member F2)
- MRPS2 (mitochondrial ribosomal protein S2)
- AURKB (aurora kinase B)
- MAP4K4 (mitogen-activated protein kinase kinase kinase kinase 4)
- EHF (ETS homologous factor)
- SEMG1 (semenogelin 1)
- CHMP4B (charged multivesicular body protein 4B)
- ZNF280D (zinc finger protein 280D)
- HSD17B11 (hydroxysteroid 17-beta dehydrogenase 11)
- EIF5 (eukaryotic translation initiation factor 5)
